Organism: Homo sapiens
Source: Enrichr library LINCS L1000 Chem Pert
Set type: genes differentially expressed after treatment with a drug or compound
Resource: https://clue.io/

Up-regulated or higher (85):
- MVP (major vault protein)
- LIMCH1 (LIM and calponin homology domains 1)
- CEBPA (CCAAT enhancer binding protein alpha)
- GOLGA8H (golgin A8 family member H)
- IL17RB (interleukin 17 receptor B)
- ACKR3 (atypical chemokine receptor 3)
- PIK3R1 (phosphoinositide-3-kinase regulatory subunit 1)
- HMOX1 (heme oxygenase 1)
- GLUL (glutamate-ammonia ligase)
- CYTH1 (cytohesin 1)
- OLFML2A (olfactomedin like 2A)
- HMGCS2 (3-hydroxy-3-methylglutaryl-CoA synthase 2)
- NUPR1 (nuclear protein 1, transcriptional regulator)
- PDLIM1 (PDZ and LIM domain 1)
- FADS1 (fatty acid desaturase 1)
- HLA-G (major histocompatibility complex, class I, G)
- NMRK1 (nicotinamide riboside kinase 1)
- UBE2L6 (ubiquitin conjugating enzyme E2 L6)
- SPG11 (SPG11 vesicle trafficking associated, spatacsin)
- HMGCR (3-hydroxy-3-methylglutaryl-CoA reductase)
- HLA-C (major histocompatibility complex, class I, C)
- MTSS1 (MTSS I-BAR domain containing 1)
- GSE1 (Gse1 coiled-coil protein)
- ACSL1 (acyl-CoA synthetase long chain family member 1)
- SNN (stannin)
- BBOX1 (gamma-butyrobetaine hydroxylase 1)
- ST6GALNAC2 (ST6 N-acetylgalactosaminide alpha-2,6-sialyltransferase 2)
- MEGF9 (multiple EGF like domains 9)
- FTH1 (ferritin heavy chain 1)
- CES1 (carboxylesterase 1)
- ID2 (inhibitor of DNA binding 2)
- LY75 (lymphocyte antigen 75)
- DDIT4 (DNA damage inducible transcript 4)
- MAF (MAF bZIP transcription factor)
- TKT (transketolase)
- STXBP1 (syntaxin binding protein 1)
- BLVRB (biliverdin reductase B)
- ORAI3 (ORAI calcium release-activated calcium modulator 3)
- RTL8C (retrotransposon Gag like 8C)
- HLA-B (major histocompatibility complex, class I, B)
- ABHD4 (abhydrolase domain containing 4, N-acyl phospholipase B)
- LSS (lanosterol synthase)
- GPNMB (glycoprotein nmb)
- OPTN (optineurin)
- AKR1C1 (aldo-keto reductase family 1 member C1)
- AKR1C2 (aldo-keto reductase family 1 member C2)
- ASCL1 (achaete-scute family bHLH transcription factor 1)
- HSPA1A (heat shock protein family A (Hsp70) member 1A)
- SRD5A1 (steroid 5 alpha-reductase 1)
- SCD (stearoyl-CoA desaturase)
- TTC3 (tetratricopeptide repeat domain 3)
- SQSTM1 (sequestosome 1)
- CAT (catalase)
- CLU (clusterin)
- REEP1 (receptor accessory protein 1)
- TRIM16 (tripartite motif containing 16)
- PALLD (palladin, cytoskeletal associated protein)
- CD44 (CD44 molecule (IN blood group))
- MSMO1 (methylsterol monooxygenase 1)
- SGK1 (serum/glucocorticoid regulated kinase 1)
- GADD45B (growth arrest and DNA damage inducible beta)
- DAG1 (dystroglycan 1)
- NFIL3 (nuclear factor, interleukin 3 regulated)
- TSKU (tsukushi, small leucine rich proteoglycan)
- CELF2 (CUGBP Elav-like family member 2)
- AKR1C3 (aldo-keto reductase family 1 member C3)
- SH3BGRL (SH3 domain binding glutamate rich protein like)
- GSTA4 (glutathione S-transferase alpha 4)
- MINDY1 (MINDY lysine 48 deubiquitinase 1)
- YPEL5 (yippee like 5)
- NRCAM (neuronal cell adhesion molecule)
- ALDH3A2 (aldehyde dehydrogenase 3 family member A2)
- ACAT2 (acetyl-CoA acetyltransferase 2)
- MYLIP (myosin regulatory light chain interacting protein)
- GM2A (ganglioside GM2 activator)
- PSAP (prosaposin)
- FDPS (farnesyl diphosphate synthase)
- LMO2 (LIM domain only 2)
- HMGCS1 (3-hydroxy-3-methylglutaryl-CoA synthase 1)
- HDAC6 (histone deacetylase 6)
- ALDOC (aldolase, fructose-bisphosphate C)
- FADS2 (fatty acid desaturase 2)
- ACAA1 (acetyl-CoA acyltransferase 1)
- SEMA5A (semaphorin 5A)
- FZD5 (frizzled class receptor 5)

Down-regulated or lower (98):
NR4A2, SLC7A1, IPO13, PHLDA1, AGPAT5, AREG, PAK1IP1, LEF1, FKBP14, EGR3, UBXN8, GAL, DCBLD2, IGHM, VCAN, FOSL1, SERPINB1, HBEGF, WT1, SSR1, S100A13, F2RL1, PHLDA2, ICAM1, IGKV4-1,
PLAT, SLC52A2, DKK1, C7, KDELR3, STEAP1, EREG, DDX21, MYCBP, TNFAIP6, LIF, IER3, KRT19, EEF1E1, ETV4, RAPGEF5, COL1A2, RRM2, HSD17B11, AKAP12, COL6A1, COL3A1, ALDH1A3, COL6A2, WWTR1,
THBS1, EMP1, INPP1, CYCS, XBP1, TNFRSF12A, ITGB5, PTDSS1, IFRD2, FHL2, ACKR1, ABCE1, EPHA2, SERPINE1, KRT18, CYTL1, PLA2G2A, CKLF, EXOSC4, COL6A3, ITGA6, ARHGAP29, EVI2A, RIOX2, JAG1,
DUSP6, SPRY2, NNMT, COL1A1, TM4SF1, CCL19, NPY, CCN2, LUM, PDLIM5, GLRX, TNC, TOP2A, GRWD1, TFPI, ELK3, HSPA13, SPRY1, DUSP5, PNO1, TIMP1, FAT1, SRM

Set: LJP005 HEPG2 24H-SB590885-10
